USP22 (DataSet_03_368)
Homo sapiens, KnockTF

Method: differential expression after knockdown or knockout of a transcription factor or cofactor; direction is not given

Most changed genes, in the source's order (500):
KRT17, MYOD1, STC1, GAST, CRISPLD2, SLC2A7, BARX1, HBB, TINAG, WNT9A, HS3ST6, CACNA1B, SCN2B, WNT11, NR4A3, LRATD1, EFNB2, SHD, SEC14L5, CDH6, KIAA1755, LRRC10B, PRSS8, SLCO2A1, ALOX12B,
HLA-DRB5, CLIP1, ATP6V1C2, C1orf116, PLA2G4A, PPBP, HES2, MYBPC3, LDLRAD1, POU3F2, TNFAIP6, ZFHX4, CDSN, LRRC66, SLC7A14, MYO1G, CDHR1, DOK3, A4GNT, NPTX1, BFSP1, FAM157B, HMSD, SFTPD, DUOXA2,
ALPP, RAB20, CHRM1, MAB21L2, RASAL3, SPECC1, TRIB2, ANGPTL3, FADS6, ANKFN1, SERPINA12, SYT8, ARHGAP24, SRD5A2, PSAPL1, KLHL35, DLL1, LYVE1, OMG, SIT1, ZNF669, KCP, MX2, MAFB, MDFI,
WBP2, ISM2, ADH1C, BHLHE41, LRRN4CL, NPPB, ZP1, TASL, CYP2A6, DENND2A, FLVCR2, MAGEB18, NME6, TNFSF13B, UNC5A, CHRM4, DUOX2, DDX41, SNHG28, C6orf89, HSD17B2, MAP1B, OCIAD2, PI3, SYBU,
COL4A2, RPA4, FLT4, KITLG, BCL2L14, CCNY, CDKN3, FBXO24, IFT46, KRT3, ROBO2, ENO2, KLHDC7B, PRPH, GPR37L1, SASH3, TMEM132E-DT, CXXC1, LPO, MASP1, MYLK2, PRSS50, SLC2A5, SPTLC3, SYNE2,
ARHGEF37, NOP16, NR1H4, CPLX3, S100A6, NCCRP1, CPEB1, DDIT4L, EXOC3L2, FNDC7, HK1, KCNA10, OMP, OSBPL5, SLC35F1, TLE2, VSIG8, LBH, ADAMTS1, CAMKV, TNFRSF9, CRYBB3, ANGPTL2, SLC5A12, ANK3,
GHR, GPHA2, KRTAP5-7, SLC22A13, ZNF718, SLC8A2, LOX, LINGO3, NACAD, CYP1B1, C3orf70, CPNE9, DKK1, CALHM3, DPYSL3, MAF, TENT5C, SORL1, DACT3, PFN3, PLEK2, HEY1, NEXMIF, PLG, CCND2,
GPR20, GTF2A1, MMP13, LOXL1, ALPI, ABLIM2, ICOSLG, EEF1A2, CCL28, ANKRD7, CA12, ATP4A, KIF17, PGC, PRDM16, UBQLNL, JPH2, CDYL2, CILP, ALOX15, KCNA7, PTGS1, TMEM158, HK2, ZNF528,
TNFRSF1B, APCS, MAGEE2, ALX4, GULP1, NKG7, TMEM232, CHRNG, LMAN1L, GHRHR, CD1D, KRT16, MAGEA9B, WNT4, COL21A1, APLN, AKR1C4, IL2RG, HPR, HAMP, PPP1R3G, RFX6, ACOT4, ALDH1L2, CALHM6,
ROPN1L, WDR93, GTF2IRD2, ZNF560, FSIP2, FUT6, SLC25A42, VSNL1, SACK1A, BCAS3, SPACA4, KIF26A, POU3F1, ZNF761, STC2, ANTXR1, CHST2, CPSF3, CWF19L1, KANK4, PCDH10, RNASE7, TNNI2, SULT1E1, SERPINE1,
MT1X, BNIP5, MCHR1, REP15, HCN4, IGFBP6, ZNF354C, CNN3, CYP1A2, G0S2, HLA-G, PGBD1, SLC6A17, ZNF107, AKT3, GARIN5A, KCNH6, TMEM184B, ZSCAN5B, ZNF582, KCNK3, AXL, DDX53, ADH1A, TRIM29,
KCTD12, SCUBE1, VWF, ZNF155, ZNF618, CFAP96, PPFIA4, LAPTM5, NPFF, TCAP, ART1, SLC5A2, STAB1, TEAD2, ZIK1, ZNF320, ADH6, LIFR, GJB5, PCP4L1, ADD3, PAFAH1B2, PNMA2, DEGS2, CCL26,
STYK1, ASPM, SRMS, PRTN3, GABRG1, HIPK4, H2BC10, HSD17B13, MAOB, PADI3, PAPPA2, PRMT7, PRSS33, UQCRB, ZNF396, PCP2, MYADML2, P2RY1, MAFA, SH3BP4, TAS2R4, CREG2, AKR1B10, H2BC26, LINC02875,
PUS10, CGA, TGM2, NEURL3, GJA3, PRSS22, WNT2B, CAVIN1, MCF2L2, ZNF404, MAGEB6, APOBEC3D, BSND, CA3, CHRNA9, CILP2, CLTC, DBNDD2, DDX31, GAL3ST3, GLIS1, HERC3, HOXB8, KCNE1, MOB2,
COXFA4L2, NUP107, PADI1, PDE2A, PSORS1C2, PSPN, TBC1D3G, TMEM92, ZNF570, SDR42E1, ESAM, LOXL2, CPNE5, PNCK, FSCN1, CCR10, HNF4A, HR, FA2H, CYP4F22, LDHD, SH3TC2, CAV1, FYN, MUC12,
SASH1, FOSL1, TMEM163, ASB4, LNP1, USP22, MTIF2, NSUN4, RASD2, RNF148, WEE2, SEC14L4, CD3D, POP1, WNT7B, COL3A1, PIK3IP1, INHBE, GPA33, H4C14, KRTAP5-8, RNASE4, RNF150, ZNF385B, PPP2R5B,
HOXB5, PTGER2, CABP7, SLC2A2, PEAR1, CRLF1, JAG2, VWA5B2, ADRA2A, CTXN3, C11orf96, TMEM47, TAF1L, SEMA3D, MAP6, UCN2, TNNI1, MEX3B, AQP1, OVOL1, VKORC1, ACSS2, CFAP300, MEI1, SPMIP6,
HAVCR2, GPRC5A, CXCR6, SLC22A3, GALNT3, SMAP1, ADRA2B, DBNL, DMXL1, FABP3, FAM177B, GPI, PDSS1, TRANK1, TREX1, ZFP64, ZNF578, ZNF750, UGT1A1, N4BP3, SYT7, SH2D1B, ARHGAP23, TPH1, CAPN11,
FHDC1, NTN5, NRIP3, DFFA, SPHK2, TXLNB, PRODH, APCDD1, RIMKLB, VDAC3, WDR83, ZG16B, CTNNA1, ALPK3, ANKK1, ATXN1, CALB2, IL13RA2, KRTCAP3, PABPC3, TPRG1, EGLN3, IRX3, MARK4, MYOM1,
HOXB9, MAFF, MAX, HBEGF, TIAM2, CHRNE, WAS, AOC2, PADI2, TFCP2L1, FAM131C, CCDC122, SLC25A17, GNB1L, TCN2, SLC12A6, CDHR4, CYP24A1, IL20RB, HBA2, PLA2G4E, P2RX3, NRL, FXYD3, ANGPTL4
